Organism: Homo sapiens
Source: Harmonizome dataset LINCS L1000 CMAP Signatures of Differentially Expressed Genes for Small Molecules
Set type: small molecule perturbation
Association: gene-small molecule associations by differential expression of gene following small molecule perturbation
Measurement: gene expression by L1000 assay

Increased expression (53):
- KRT23 (keratin 23)
- NQO1 (NAD(P)H quinone dehydrogenase 1)
- SLC7A11 (solute carrier family 7 member 11)
- HMOX1 (heme oxygenase 1)
- CHN2 (chimerin 2)
- 1060P11.3
- PCK2 (phosphoenolpyruvate carboxykinase 2, mitochondrial)
- ATXN1 (ataxin 1)
- SPARCL1 (SPARC like 1)
- H2BC12L (H2B clustered histone 12 like)
- KLF4 (KLF transcription factor 4)
- IER5 (immediate early response 5)
- H2AC6 (H2A clustered histone 6)
- THBS1 (thrombospondin 1)
- ARHGEF2 (Rho/Rac guanine nucleotide exchange factor 2)
- TIPARP (TCDD inducible poly(ADP-ribose) polymerase)
- HERPUD1 (homocysteine inducible ER protein with ubiquitin like domain 1)
- SMAD3 (SMAD family member 3)
- DDIT4 (DNA damage inducible transcript 4)
- DUSP5 (dual specificity phosphatase 5)
- KDM3A (lysine demethylase 3A)
- DUSP4 (dual specificity phosphatase 4)
- PHGDH (phosphoglycerate dehydrogenase)
- CDKN1A (cyclin dependent kinase inhibitor 1A)
- PHLDA1 (pleckstrin homology like domain family A member 1)
- TBC1D9 (TBC1 domain family member 9)
- PSAT1 (phosphoserine aminotransferase 1)
- TFAP2C (transcription factor AP-2 gamma)
- HSPA13 (heat shock protein family A (Hsp70) member 13)
- H2BC5 (H2B clustered histone 5)
- FOXO3 (forkhead box O3)
- LDLR (low density lipoprotein receptor)
- ASNS (asparagine synthetase (glutamine-hydrolyzing))
- MYC (MYC proto-oncogene, bHLH transcription factor)
- SCD (stearoyl-CoA desaturase)
- AARS1 (alanyl-tRNA synthetase 1)
- ATF4 (activating transcription factor 4)
- TRIB3 (tribbles pseudokinase 3)
- INSIG1 (insulin induced gene 1)
- VEGFA (vascular endothelial growth factor A)
- NFIL3 (nuclear factor, interleukin 3 regulated)
- H1-2 (H1.2 linker histone, cluster member)
- MGLL (monoglyceride lipase)
- TSC22D3 (TSC22 domain family member 3)
- ADGRG1 (adhesion G protein-coupled receptor G1)
- COL15A1 (collagen type XV alpha 1 chain)
- ATF3 (activating transcription factor 3)
- IGFBP5 (insulin like growth factor binding protein 5)
- BHLHE40 (basic helix-loop-helix family member e40)
- SLC38A1 (solute carrier family 38 member 1)
- PFKFB3 (6-phosphofructo-2-kinase/fructose-2,6-biphosphatase 3)
- TNNT1 (troponin T1, slow skeletal type)
- APBB2 (amyloid beta precursor protein binding family B member 2)

Decreased expression (15):
ABCA8, TUBB4B, B3GNT1, PMM2, FABP5, JMJD6, GRWD1, CDC20, ATP6V0E2, ATF5, SRPX, CHI3L1, PRDX2, CSRP1, H2AX

Gene list: BRD-K14821540_-666_MCF7_6.0_h_10.0_um
